Closantel-22 mg/kg in CMC-Rat-Liver-5d
Rattus norvegicus, Enrichr library DrugMatrix

Set type: genes differentially expressed in rat or human cells and tissues after a compound
Resource: https://ntp.niehs.nih.gov/drugmatrix/

Up-regulated or higher (310):
Cyp2c6, Rpl10, Stbd1, Junb, Cyp2c22, Cd99l2, Ifrd1, Ndufs7, Serpina10, Klf6, Rab11a, Abcb11, Ethe1, Tnfsf12, Zfyve21, Cfi, Ubl4a, S100a16, Orm1, Serf2, Abca8a, Plk2, Gdf15, Pfdn1, Vps29,
Dnpep, Rps6, Htra1, Naxe, Sod2, Prdx1, Nae1, Pdk4, Dnase1l3, Rarres2, Bsg, Atp5mc2, Cyp2e1, Pitpnb, Haao, Cmbl, Polr2g, Use1, Kgd4, Gadd45a, Hmga2, Jun, Emc2, Fmo5, Acadvl,
Decr1, Furin, Nrbp2, Slc25a25, Selenow, Pccb, Ctsf, Idi1, Apoa5, Ybx3, Tbca, Ftcd, RGD1565157, Acaa2, Tat, Itih3, Psmd13, Afg3l2, Cdo1, Kat2b, Acsl4, Tbce, Camk1, Lrp1, Tmem223,
Cops4, Atp6v1c1, Ugt2b15, Ddc, Kcna2, Cox14, Atp6ap2, Mat1a, Yrdc, Glyatl2, Nit2, Lias, Mrpl14, Fmc1, Rnf139, Ahcy, Pbld1, Hspa8, Rpl6, Clk4, Rnf8, Cdh1, Eif2s3, Foxa2, Perp,
Erlin1, Uox, Ndufa10l1, Hsd17b10, Rnls, Cisd1, Macrod1, Mtarc2, Ankrd13c, Mrps7, Nupr1, Selenof, Prodh1, Cth, Wfdc2, C18h18orf32, Mrpl9, Ndufa5, Dus1l, Ndufs6, Rpl21, Zfand6, Txnip, G0s2, Mrpl28,
Timm10, Prph, Pck1, Apcs, Gsta3, Xylb, Echdc2, Tmem14c, St3gal6, Sc5d, Eif5, Lamp1, Zfp36l1, Pabir1, Gda, Ssna1, Trappc6a, Prodh2, Gfer, Rab17, G6pc1, Psmb7, Rps10, Cyb5a, Pigr,
Acaa1b, Tmt1a, Fos, Mcee, Gnmt, Mrps12, Cops9, Degs1, Rcbtb2, Rexo2, Cyp3a18, Psmc2, Ube2b, Cox7a2l, Prdx4, Mbl1, Hprt1, Alas2, Gadd45gip1, Chac1, Tprg1l, Thap3, Wbp2, Cd63, Gldc,
Sdhb, Bola1, Mgat1, Cyp2a2, Sub1, Itm2c, Ndufb8, Mrps24, Rpl23, Hp, Acox2, Agxt2, Cideb, Rab29, Rida, Fam98a, Cstb, Cmpk1, Pmvk, Sds, Nedd8, Sparc, Ugdh, Dhrs1, Comt,
Osgin1, Mrpl17, Ltap1, Hspe1, Psmb3, Cyp3a23-3a1, Nr1h3, Cebpd, Tmcc2, C5l1, Naxd, Sar1b, Crb3, Adtrp, Cd14, Lrp11, Ier2, Mavs, Maob, Alcam, Atf3, Rpl12, Abcb6, RGD1564906, Mrps33,
Ppie, Tram1, Mat2b, Usp3, H1f0, Psme1, Selenop, Akr1d1, Nqo1, Pklr, Usp5, Gstp1, Rpl35a, Timm23, Pnrc1, Msmo1, Ca5a, Hebp1, Bag3, Acsm2, Pold4, Atp5mc3, Dram2, Khk, C13h1orf115,
Fcgrt, Mpc1, Tmem50a, Dnajc24, Hmox1, Btg2, Pttg1ip, Prdx2, Bri3, Lamtor2, Reep6, Arf5, Npc2, Enpp3, Cyp51, Fcna, Mrpl16, Cd302, Nfe2l2, Cyp1a2, Stat2, Tmem97, Tyrobp, Lurap1l, Slco2b1,
Lamtor1, Ccdc126, Tmem256, Retreg1, Tcea3, Ammecr1l, Plekhf1, Ccdc12, Dcxr, Slc38a2, Hikeshi, Cxcl1, Bmal1, Scp2, Babam2, Mvk, Sult1e1, Atp6v0b, Eif2s1, Tfrc, Txn1, Nipsnap1, HSD3B, Timm13, Hspb8,
Pgam1, Grpel1, Cnppd1, Tmem176a, Gc, Bckdhb, Psma6, Ndufb11, Atp1b1, Zfp36

Down-regulated or lower (290):
Abcf1, Abhd2, Abhd8, Acads, Acat1, Acly, Acox1, Acsl1, Acta2, Adora3, Agt, Ak2, Akap17a, Akr1c14, Alad, Aldh3a2, Amacr, Amfr, Ang, Apoa1, Apoc1, Apoe, Araf, Arf4, Arl8b,
As3mt, Asgr1, Asic3, Atp2b1, Atp5f1a, Atp5f1c, Atp5f1d, Atp5mc1, Atp5mf, Atp5po, Avpr1a, Bach1, Bkgd, Bmp1, C10h5orf15, C17h6orf62-ps1, C1qa, C1qb, C1qbp, C2, C3, C4bpb, C9, Ca3, Canx,
Ccl6, Cd74, Cdc50a, Cdh17, Cdip1, Cdv3l1, Ces1c, Cfap20, Cfl1, Clpx, Col4a1, Comtd1, Copz1, Cox5a, Cox7b, Cpt1a, Creld2, Csrp1, Ctsc, Cxcl12, Cxcl9, Cyp2c11, Cyp2f4, Cyp3a9, Cyp4f6,
Cyp7a1, Dgat2, Dnajc3, Dnajc9, Dpys, Dstn, Dynll1, Eci3, Eef1b2, Egfr, Ehhadh, Enpep, Enpp2, Ephx1, Esd, Etfb, F10, F5, Fabp1, Fabp7, Fads2, Fam120a, Fam162a, Fasn, Fbl,
Fbp1, Fetub, Fgb, Fgfr2, Fkbp11, Fth1, Gabarap, Gbe1, Gck, Gckr, Gclc, Gjb1, Gk, Glod5, Glul, Grn, Gspt1, Gsta2, Gstm1, Gstt3, Gys2, Hacd2, Hacl1, Hadhb, Hao2,
Herpud1, Hmgn1, Hnrnpa1, Hnrnpm, Hrg, Hsd17b6, Hspa5, Ibsp, Igfbp3, Ikzf5, Insig2, Irf7, Isca2, Jchain, Pnp, Kynu, Lamp2, Lcat, Ldha, Ldhal1, Lipc, Lman1, LOC120101643, LOC120102456, Manf,
Map2k5, Mgat4b, Mif, Mlycd, Mrfap1, Mrpl18, Mrpl27, Msrb1, Mtdh, Napa, Ndufa3, Ndufb10, Ndufb7, Nfib, Nipsnap3a, Nlgn2, Nme2, Nomo1, Notch2, Nrep, Nsdhl, Nudt4, Oas1k, Os9, P4hb,
Pah, Park7, Pdia3, Pecr, Pfkfb1, Pgap6, Pgk1, Pgrmc1, Pgrmc2, Phlda3, Plaa, Plg, Plpp3, Pc, Pon1, Pon2, Popdc2, Ppm1a, Ppp2cb, Psme2, Psme4, Ptpn11, Pts, Pxmp2, Pyroxd2,
Rab38, Rab6a, Raly, Rbis, Rdh16, RGD1561181, RGD1565889, Rnase4, Rnps1, Rpl10a, Rpl29, Rpl32, Rpl39, Rps11, Rps15, Rps17, Rps19, Rps3a, Rps8, Rpsa, Rrbp1, RT1-Da, Sdc2, Sdf4, Sdhd,
Sec11c, Secisbp2l, Sephs2, Serpina3c, Serpina3m, Serpina3n, Serpind1, Sert1, Shfl, Slc10a1, Slc22a1, Slc22a18, Slc25a10, Slc25a20, Slc27a2, Slc46a1, Slpi, Smad5, Smap2, Smim14, Smpd1, Snrpel1, Snw1, Sod1, Son,
Sorbs1, Srd5a1, Stac3, Stard10, Stmn1, Stt3b, Suclg1, SULT1C1, Sult2a1, Syvn1, Tacr1, Tagln2, Tardbp, Tars1, Tcp1, Tlnrd1, Tmbim6, Tmed10, Tmed2, Tmed9, Tmem135, Tmem150a, Tpt1, Tsc22d1, Tsen34,
Tsku, Ttn, Tubb4b, Ugp2, Upb1, Uqcrc2, Urah, Uso1, Vdac3, Vkorc1, Vmp1, Vtn, Wbp1l, Ybx1, Zfp354a
